Set: LJP005 MCF10A 24H-PD-0325901-0.12
Species: Homo sapiens
Database: Enrichr library LINCS L1000 Chem Pert
Set type: genes differentially expressed after treatment with a drug or compound
Resource: https://clue.io/

Up-regulated or higher (123):
- ABHD4 (abhydrolase domain containing 4, N-acyl phospholipase B)
- ACKR3 (atypical chemokine receptor 3)
- ADH1B (alcohol dehydrogenase 1B (class I), beta polypeptide)
- ADIRF (adipogenesis regulatory factor)
- AHNAK (AHNAK nucleoprotein)
- AHNAK2 (AHNAK nucleoprotein 2)
- AKR1C1 (aldo-keto reductase family 1 member C1)
- AKR1C2 (aldo-keto reductase family 1 member C2)
- ALDH1A1 (aldehyde dehydrogenase 1 family member A1)
- ALDH3A1 (aldehyde dehydrogenase 3 family member A1)
- ANXA4 (annexin A4)
- APOD (apolipoprotein D)
- ASPN (asporin)
- BCL6 (BCL6 transcription repressor)
- BLNK (B cell linker)
- BLVRB (biliverdin reductase B)
- BTG1 (BTG anti-proliferation factor 1)
- BTG2 (BTG anti-proliferation factor 2)
- C14orf132 (chromosome 14 open reading frame 132)
- C1R (complement C1r)
- C1RL (complement C1r subcomponent like)
- CAPN1 (calpain 1)
- CAV1 (caveolin 1)
- CAV2 (caveolin 2)
- CD24 (CD24 molecule)
- CFB (complement factor B)
- CFD (complement factor D)
- CHRDL1 (chordin like 1)
- CLU (clusterin)
- CNN1 (calponin 1)
- CPT1A (carnitine palmitoyltransferase 1A)
- CRABP2 (cellular retinoic acid binding protein 2)
- CRIP1 (cysteine rich protein 1)
- CRYAB (crystallin alpha B)
- CYP4B1 (cytochrome P450 family 4 subfamily B member 1)
- DDR1 (discoidin domain receptor tyrosine kinase 1)
- DDX17 (DEAD-box helicase 17)
- DSTN (destrin, actin depolymerizing factor)
- DUSP1 (dual specificity phosphatase 1)
- EAPP (E2F associated phosphoprotein)
- EFEMP1 (EGF-like fibulin extracellular matrix protein 1)
- EFNA1 (ephrin A1)
- EHD3 (EH domain containing 3)
- EIF4B (eukaryotic translation initiation factor 4B)
- ELF1 (E74 like ETS transcription factor 1)
- EPS8L2 (EPS8 signaling adaptor L2)
- F13A1 (coagulation factor XIII A chain)
- FBLN1 (fibulin 1)
- FXYD3 (FXYD domain containing ion transport regulator 3)
- GAA (alpha glucosidase)
- GATA3 (GATA binding protein 3)
- GLUL (glutamate-ammonia ligase)
- GOLGA8A (golgin A8 family member A)
- GPNMB (glycoprotein nmb)
- GSN (gelsolin)
- H2AC6 (H2A clustered histone 6)
- H2BC12 (H2B clustered histone 12)
- H2BC5 (H2B clustered histone 5)
- HCAR3 (hydroxycarboxylic acid receptor 3)
- HMOX1 (heme oxygenase 1)
- HSPB8 (heat shock protein family B (small) member 8)
- ID3 (inhibitor of DNA binding 3)
- IFI27 (interferon alpha inducible protein 27)
- IGFBP3 (insulin like growth factor binding protein 3)
- IKZF1 (IKAROS family zinc finger 1)
- IL1B (interleukin 1 beta)
- KLF4 (KLF transcription factor 4)
- KLHL24 (kelch like family member 24)
- KRT13 (keratin 13)
- KRT15 (keratin 15)
- KRT19 (keratin 19)
- KRT4 (keratin 4)
- KRT6A (keratin 6A)
- KRT8 (keratin 8)
- LGALS3BP (galectin 3 binding protein)
- MATN2 (matrilin 2)
- MUC1 (mucin 1, cell surface associated)
- MVP (major vault protein)
- MXRA5 (matrix remodeling associated 5)
- MYL9 (myosin light chain 9)
- NEBL (nebulette)
- NRN1 (neuritin 1)
- NUPR1 (nuclear protein 1, transcriptional regulator)
- OLFML2A (olfactomedin like 2A)
- ORAI3 (ORAI calcium release-activated calcium modulator 3)
- PAPSS2 (3'-phosphoadenosine 5'-phosphosulfate synthase 2)
- PBXIP1 (PBX homeobox interacting protein 1)
- PDCD4 (programmed cell death 4)
- PIK3C2B (phosphatidylinositol-4-phosphate 3-kinase catalytic subunit type 2 beta)
- PIK3R1 (phosphoinositide-3-kinase regulatory subunit 1)
- PLAAT4 (phospholipase A and acyltransferase 4)
- PNRC1 (proline rich nuclear receptor coactivator 1)
- PPL (periplakin)
- PYCARD (PYD and CARD domain containing)
- RARRES1 (retinoic acid receptor responder 1)
- RARRES2 (retinoic acid receptor responder 2)
- RASSF2 (Ras association domain family member 2)
- S100A9 (S100 calcium binding protein A9)
- SCAMP1 (secretory carrier membrane protein 1)
- SCNN1A (sodium channel epithelial 1 subunit alpha)
- SELENOP (selenoprotein P)
- SERPINA3 (serpin family A member 3)
- SERPINB13 (serpin family B member 13)
- SERPINF1 (serpin family F member 1)
- SLC6A8 (solute carrier family 6 member 8)
- SPTSSA (serine palmitoyltransferase small subunit A)
- SSBP2 (single stranded DNA binding protein 2)
- ST6GAL1 (ST6 beta-galactoside alpha-2,6-sialyltransferase 1)
- STOM (stomatin)
- SYBU (syntabulin)
- SYNE2 (spectrin repeat containing nuclear envelope protein 2)
- TAX1BP3 (Tax1 binding protein 3)
- TCEAL4 (transcription elongation factor A like 4)
- TNFSF10 (TNF superfamily member 10)
- TNS1 (tensin 1)
- TRIM16 (tripartite motif containing 16)
- TRIM22 (tripartite motif containing 22)
- TRIM29 (tripartite motif containing 29)
- TSC22D3 (TSC22 domain family member 3)
- VAMP1 (vesicle associated membrane protein 1)
- VPS13C (vacuolar protein sorting 13 homolog C)
- VTCN1 (V-set domain containing T cell activation inhibitor 1)
- YPEL5 (yippee like 5)

Down-regulated or lower (130):
ANP32E, ASF1B, ASPM, ATAD2, AURKA, AURKB, BCHE, BIRC5, BUB1, CCNA2, CCNB2, CCND1, CCND2, CCNF, CDC20, CDC25A, CDC6, CDK1, CENPA, CENPF, CENPN, CENPU, CEP55, CHI3L1, CKS1B,
CKS2, CSE1L, CYTL1, DBF4, DDX3Y, DLGAP5, DNAJA3, DNAJC9, DONSON, DTL, DUSP6, ECI2, EZH2, FEN1, FOSL1, FOXM1, GAL, GALNT3, GDF15, GINS1, GINS2, GTSE1, H2AX, HJURP, HMGA2,
HMGB2, HMMR, IER3, KIF11, KIF14, KIF15, KIF18B, KIF20A, LBR, LIF, LIG1, LMNB1, LSM5, MAD2L1, MAP4K4, MCM10, MCM2, MCM3, MCM4, MCM5, MCM6, MCM7, MELK, MKI67, MMP9,
MYBL2, NAV3, NCAPG, NCAPH, NDC80, NEIL3, NEK2, NT5E, NUSAP1, PARP2, PCLAF, PCNA, PHLDA1, PHLDA2, PLK1, POLE2, PRC1, PSPH, PTTG1, RACGAP1, RFC2, RFC3, RRM1, RRM2, SERPINE2,
SHCBP1, SLC20A1, SMC4, SNRPB, SOX9, SPRY2, STMN1, STUB1, TACC3, TDO2, TGFBI, TMEM158, TMEM97, TMPO, TOP2A, TPX2, TRIP13, TSPAN8, TTK, TUBB4B, TUBB6, TUBG1, TYMS, UBE2C, UBE2S,
USP1, VIM, WWTR1, YKT6, ZWINT
